# BRD-K40175214_torin-1_HA1E_24_h_0.04_um

Organism: Homo sapiens
Source: Harmonizome dataset LINCS L1000 CMAP Signatures of Differentially Expressed Genes for Small Molecules
Set type: small molecule perturbation
Association: gene-small molecule associations by differential expression of gene following small molecule perturbation
Measurement: gene expression by L1000 assay

Increased expression (44):
- CALM3 (calmodulin 3)
- RGS1 (regulator of G protein signaling 1)
- MUC5AC (mucin 5AC, oligomeric mucus/gel-forming)
- COL5A2 (collagen type V alpha 2 chain)
- CDKN1A (cyclin dependent kinase inhibitor 1A)
- PSTPIP2 (proline-serine-threonine phosphatase interacting protein 2)
- DAPK1 (death associated protein kinase 1)
- DSP (desmoplakin)
- RAPGEF5 (Rap guanine nucleotide exchange factor 5)
- GADD45B (growth arrest and DNA damage inducible beta)
- WEE1 (WEE1 G2 checkpoint kinase)
- CCNF (cyclin F)
- ZBTB20 (zinc finger and BTB domain containing 20)
- 1060P11.3
- SULF1 (sulfatase 1)
- CAPG (capping actin protein, gelsolin like)
- MYC (MYC proto-oncogene, bHLH transcription factor)
- IER5 (immediate early response 5)
- CD200 (CD200 molecule)
- ANO1 (anoctamin 1)
- SLC25A6 (solute carrier family 25 member 6)
- AMOTL2 (angiomotin like 2)
- EDN1 (endothelin 1)
- CLMN (calmin)
- SAT1 (spermidine/spermine N1-acetyltransferase 1)
- TMSB15A (thymosin beta 15A)
- IRS2 (insulin receptor substrate 2)
- BGN (biglycan)
- GARRE1 (granule associated Rac and RHOG effector 1)
- FCGRT (Fc gamma receptor and transporter)
- ACTC1 (actin alpha cardiac muscle 1)
- INHBA (inhibin subunit beta A)
- FOXG1 (forkhead box G1)
- CBX1 (chromobox 1)
- VNN1 (vanin 1)
- ANXA3 (annexin A3)
- DKK1 (dickkopf Wnt signaling pathway inhibitor 1)
- MAFF (MAF bZIP transcription factor F)
- CD8A (CD8 subunit alpha)
- GLUL (glutamate-ammonia ligase)
- PLK2 (polo like kinase 2)
- TCN1 (transcobalamin 1)
- ARID5B (AT-rich interaction domain 5B)
- FZD4 (frizzled class receptor 4)

Decreased expression (82):
TARS1 NAT1 AK4 SLC7A5 TMT1A PON2 JCHAIN OSMR L1CAM ACKR3 SLC39A8 SCD PPP1R3C PSMD6 PHGDH CCL20 CPVL CFH DHCR24 PRDX4 PGM1 PTGDS UCHL3 AQP3 CASP8
IFI6 SCARB1 HMOX1 MAGEA6 MARS1 SLC39A14 REXO2 ATP1A1 QPRT RHOBTB3 UBE2E3 PKM KRT8 PSAT1 IFI44L BNIP3 BCAT1 ALDOC ASNS IFIT1 MAL SLC16A3 SRPRB SKIC8 DDIT4
FKBP14 ALDOA TMEM100 NUPR1 ADI1 ROBO1 FAH PGK1 DNAJC12 PHLDA2 MAGEA3 CLU MX2 PLOD2 GYG1 SPAG4 FAM162A TFRC CPE TMED3 SERPINE2 IGFBP5 P4HA1 GARS1 CADM1
STC1 LPIN1 TSLIG3A CTTN YARS1 ENO1 GPX3
